CPC006 NOMO1 6H-qs 11-10.0
Homo sapiens, Enrichr library LINCS L1000 Chem Pert

Set type: genes differentially expressed after treatment with a drug or compound
Resource: https://clue.io/

Up-regulated or higher (136):
ACAA2, ACSBG1, ACTG1, ADAM12, ADAM23, ADAM28, ADAMTS2, AKAP13, AKR1B1, ALDH3A1, ALG12, ALOX5AP, ALX3, ANK2, ANKRA2, AP1M2, APOC1, APOE, AQP1, ARHGAP33, ARHGAP35, ASIC2, ASRGL1, ATF1, ATP2B3,
ATXN2L, AURKA, B4GALT4, B9D2, BAIAP2, BBIP1, BCAT1, BCLAF1, BDH2, BLCAP, BSPRY, CA4, CACNB1, CARMIL1, CCDC106, CCL5, CCND1, CCR9, CD44, CD63, CD84, CDC40, CDK13, CEP72, CLDN7,
CLN8, CNPY2, COIL, CTBP2, CTNNAL1, DDB2, DDR1, DGAT1, DKFZP434A062, DLEC1, E2F3, EN1, EPHA3, F11R, FAM149B1, FAM153A, FBXL12, FN1, FOXM1, FUT1, GJB3, GLI2, GMDS, H2BC8, HCN2,
HDAC6, HNF4A, HNRNPA3, HNRNPAB, HNRNPH3, HSPG2, HTR5A, IL12A, IL22RA1, IQCC, ITCH, ITGA4, ITGA8, ITM2B, JPT2, KANSL2, KARS1, KIF18B, KLHL21, LAP3, LDOC1, LILRB3, MACROH2A1, MOG, MTERF3,
MTMR7, NABP1, NOSIP, NOTCH1, NPEPL1, NPHS1, NPHS2, NPRL2, NPTN, NREP, P2RY13, PHGDH, PHKB, PHKG2, PKLR, PLCB3, PMM2, PRPF18, RANBP9, REEP4, REEP5, SCRN1, SH3BP5, SMYD3, SOX11,
SPEN, SUB1, SYNRG, SYT11, TAPBPL, TBC1D1, TP53, UTP25, WASHC4, XRCC4, YJU2

Down-regulated or lower (70):
ABHD5, ACO2, AFM, AGFG2, ANKRD12, ANKRD2, AP3B1, APC2, APMAP, APOC4, ARAP2, ARHGAP6, ASPH, ATP6V0E1, BBIP1, BIRC3, BLNK, BNC2, BRCA2, C6orf62, CASKIN2, CAST, CCDC144A, CCDC81, CD81,
CDC14B, CEP97, CHD3, CHRNG, CLN3, CRB1, DNPEP, DNTTIP2, DSP, EIF3A, EIF4B, ELK4, EP300, EPHX2, EPS15, FGA, FGF12, GNL3L, H1-10, HCG4B, HFE, HIC2, IER3, JAG1, JPH3,
METTL4, MROH9, NPM1, NR1H2, NR5A1, NRP2, PLAC4, PLS1, RFX1, SLC38A6, TMEM258, TMEM97, TPD52L2, ZNF783, ZNF787, ZNF79, ZNF862, ZNHIT2, ZNHIT3, ZNHIT6
